Set: prednisone-4400
Species: Homo sapiens
Database: Harmonizome dataset CMAP Signatures of Differentially Expressed Genes for Small Molecules
Set type: small molecule perturbation
Association: gene-small molecule associations by differential expression of gene following small molecule perturbation
Measurement: gene expression by microarray

Increased expression (99):
AZGP1 IL36R NKX2-8 ING2 HCN4 SYDE1 RUNX1T1 GSTM5 FRY RAB6B LRRC17 PMS2P3 TNPO2 OR3A3 MX1 RAB2A OR7E24 ABCG4 XYLB HAS1 TECPR2 GPATCH4 DIO2 GFI1 RPAIN
RPLP2 ELAVL2 E2F5 DCBLD2 CA14 FGF16 PARVB PLCL2 OR1G1 PCDHA9 PMCH BMP10 HLCS NID1 OLFM1 AAMDC PPP2R5B LOC100286895 PLLP CNOT9 PDE1C GLS HOXA1 PRELP UTP18
NNAT SAP30 VDAC3 CREBBP SEMA4G OSGIN2 LAMA2 ALDOAP2 UTF1 ZFP2 KHDRBS1 CPEB3 HSP90B1 MC5R PGK1 HNF4A ZBTB17 TFAP2A SMC1A TYRP1 GEMIN7 EEF1D SMPD1 AGFG1 GRSF1
ARHGAP26 ATP6V0E1 APBA1 NEU3 TM4SF5 MLLT10 MMP11 GABBR1 PTGER2 SOX21 NCKAP1 APOBEC2 RPS4Y1 INE1 GDPD2 STAB2 TEX14 NUP188 PCDHGA8 MED25 KLF13 PDE4DIP CTNS CEP41

Decreased expression (100):
- ABI3BP (ABI family member 3 binding protein)
- ADAM2 (ADAM metallopeptidase domain 2)
- ADTRP (androgen dependent TFPI regulating protein)
- ANKRD2 (ankyrin repeat domain 2)
- AOC2 (amine oxidase copper containing 2)
- APLP1 (amyloid beta precursor like protein 1)
- ATP2A1 (ATPase sarcoplasmic/endoplasmic reticulum Ca2+ transporting 1)
- BTF3P11 (basic transcription factor 3 pseudogene 11)
- CD3D (CD3 delta subunit of T-cell receptor complex)
- CDADC1 (cytidine and dCMP deaminase domain containing 1)
- CDHR2 (cadherin related family member 2)
- CLSTN2 (calsyntenin 2)
- CNTNAP1 (contactin associated protein 1)
- CPNE7 (copine 7)
- CRIP1 (cysteine rich protein 1)
- CYP26B1 (cytochrome P450 family 26 subfamily B member 1)
- DGKQ (diacylglycerol kinase theta)
- DLK2 (delta like non-canonical Notch ligand 2)
- DSC3 (desmocollin 3)
- DSCAM (DS cell adhesion molecule)
- EMID1 (EMI domain containing 1)
- EMSY (EMSY transcriptional repressor, BRCA2 interacting)
- ERCC2 (ERCC excision repair 2, TFIIH core complex helicase subunit)
- ERCC6 (ERCC excision repair 6, chromatin remodeling factor)
- ERN2 (endoplasmic reticulum to nucleus signaling 2)
- EXOC6B (exocyst complex component 6B)
- FAAP100 (FA core complex associated protein 100)
- FLJ21369
- FOXI1 (forkhead box I1)
- FRS2 (fibroblast growth factor receptor substrate 2)
- FUT4 (fucosyltransferase 4)
- GABRB2 (gamma-aminobutyric acid type A receptor subunit beta2)
- GADD45G (growth arrest and DNA damage inducible gamma)
- GJA9 (gap junction protein alpha 9)
- GK2 (glycerol kinase 2)
- GNG4 (G protein subunit gamma 4)
- GNG7 (G protein subunit gamma 7)
- GPC3 (glypican 3)
- GPR176 (G protein-coupled receptor 176)
- GPR27 (G protein-coupled receptor 27)
- GSTT1 (glutathione S-transferase theta 1)
- H1-3 (H1.3 linker histone, cluster member)
- HDAC7 (histone deacetylase 7)
- HIRA (histone cell cycle regulator)
- HOXB2 (homeobox B2)
- HOXC8 (homeobox C8)
- IFI27 (interferon alpha inducible protein 27)
- IFIT1 (interferon induced protein with tetratricopeptide repeats 1)
- IFITM1 (interferon induced transmembrane protein 1)
- IFT54 (intraflagellar transport 54)
- IL2 (interleukin 2)
- IRF9 (interferon regulatory factor 9)
- KCNN1 (potassium calcium-activated channel subfamily N member 1)
- KDM8 (lysine demethylase 8 (putative))
- KHDRBS3 (KH RNA binding domain containing, signal transduction associated 3)
- KIT (KIT proto-oncogene, receptor tyrosine kinase)
- KLF2 (KLF transcription factor 2)
- KLF7 (KLF transcription factor 7)
- KRT24 (keratin 24)
- LMNB1 (lamin B1)
- LY6D (lymphocyte antigen 6 family member D)
- LY6G6C (lymphocyte antigen 6 family member G6C)
- MCOLN3 (mucolipin TRP cation channel 3)
- MSI1 (musashi RNA binding protein 1)
- MUC6 (mucin 6, oligomeric mucus/gel-forming (gene/pseudogene))
- MX2 (MX dynamin like GTPase 2)
- NACA2 (nascent polypeptide associated complex subunit alpha 2)
- OAS1 (2'-5'-oligoadenylate synthetase 1)
- OAS3 (2'-5'-oligoadenylate synthetase 3)
- ODAD2 (outer dynein arm docking complex subunit 2)
- OR12D2 (olfactory receptor family 12 subfamily D member 2)
- PCDHB13 (protocadherin beta 13)
- PLA2G3 (phospholipase A2 group III)
- PLEKHA6 (pleckstrin homology domain containing A6)
- PLPPR1 (phospholipid phosphatase related 1)
- RIGI (RNA sensor RIG-I)
- ROBO3 (roundabout guidance receptor 3)
- S100A9 (S100 calcium binding protein A9)
- SCN1B (sodium voltage-gated channel beta subunit 1)
- SLC5A5 (solute carrier family 5 member 5)
- SLC9A8 (solute carrier family 9 member A8)
- SMARCD3 (SWI/SNF related BAF chromatin remodeling complex subunit D3)
- SPINK2 (serine peptidase inhibitor Kazal type 2)
- SPINK5 (serine peptidase inhibitor Kazal type 5)
- SPOCK2 (SPARC (osteonectin), cwcv and kazal like domains proteoglycan 2)
- STAG3 (STAG3 cohesin complex component)
- STRA6 (signaling receptor and transporter of retinol STRA6)
- TAF5L (TATA-box binding protein associated factor 5 like)
- TCEAL2 (transcription elongation factor A like 2)
- THRB (thyroid hormone receptor beta)
- TMEM209 (transmembrane protein 209)
- TMEM8B (transmembrane protein 8B)
- TPSG1 (tryptase gamma 1)
- TRPC5 (transient receptor potential cation channel subfamily C member 5)
- VIM (vimentin)
- VIPR1 (vasoactive intestinal peptide receptor 1)
- WDR33 (WD repeat domain 33)
- ZBTB22 (zinc finger and BTB domain containing 22)
- ZNF747 (zinc finger protein 747)
- ZSWIM1 (zinc finger SWIM-type containing 1)
